# Roxarsone-11 mg/kg in Corn Oil-Rat-Kidney-5d

Organism: Rattus norvegicus
Source: Enrichr library DrugMatrix
Set type: genes differentially expressed in rat or human cells and tissues after a compound
Resource: https://ntp.niehs.nih.gov/drugmatrix/

Up-regulated or higher (237):
S100a4, Lamp1, Fbxw5, Pbx2, Apoe, Ndufs7, Sostdc1, Pts, Mdh2, Eif4a1, Ddc, Pbld1, Slc6a18, Ddx6, Eif3h, Gchfr, Tmem178a, Gnmt, Slc31a2, Fmo1, Mtarc2, Prr14, Ddx27, Mgst1, Smagp,
Shb, Ppp2ca, Prodh2, Mrpl11, Rbbp6, Usp5, Popdc2, Exosc4, Atp6v1c1, Retsat, Pgam1, Nme1, Washc3, Ces1c, Ivd, Txn1, Zdhhc20, Fhl1, Rpl32, Slc22a18, Clcn1, Slc22a12, Msl2, Ppp1cc, Cpt1a,
Ing4, Rida, Fat1, Cyp51, Fn3k, Gbe1, Cltrn, G6pc1, Tmt1a, Vps29, Ddx42, Rps19, Sf3b2, Glyatl2, Cops4, Upb1, Eif2s1, Plpbp, C13h1orf115, Acadvl, Vdac2, Atp6v1h, Samm50, Grpel1, Kmt2c,
Tcp1, Gabpb1, Ankrd37, Rps10, Rps17, Comt, Rbpms2, Ldhd, Hexa, Akr1b1, LOC100125365, Palm2akap2, Dab2ip, Rfx7, Mrps35, Acsl4, Gstp1, Tspan8, Echdc2, Adora3, Abcc4, Dcxr, Clic5, Rufy3, Hmga2,
Itpa, Pcna, Naxd, Clk4, Igfbp2, Sec22b, Atp6v0b, Fth1, Uty, Ptcd3, Psmb7, Prss8, Sptbn1, Cyb5a, Atp5pb, Baz1b, Slc22a1, Pc, Fh, RGD1564906, Tmem223, Eps8, Acp2, Ldha, Alad,
Hectd1, Psmb3, Spp2, Agxt2, Jade1, Cyp4a8, Abcc1, Cox7b, Nit2, Actl6a, Vmp1, Rps3a, Timm10, Kcna2, Prodh1, Slc37a4, Nipsnap1, Cmbl, Cnppd1, Igfbp5, Slc6a8, Amhr2, Inhbe, Klhl8, Cubn,
Mcrip2, Psmb2, Atp5po, Rps6, Nedd8, Bsg, Arhgap21, Gsta2, Selenof, Agrn, Inmt, Tmed7, Mcm3ap, Trpm7, Ptpn7, Klc4, Ankrd10, Pyroxd2, Lamtor1, G6pd, Nlgn2, Tmem150a, Siral2, Sult1c2a, Cnot8,
Slco4a1, Sar1b, Hnrnpm, Larp4b, Cdk5, Myh11, Tns1, Unc50, Atp5f1a, Nfe2l2, Defb1, Pip4p2, Ncbp1, Ndufb8, Pex5, Elp2, Ap2m1, Acadm, Slc17a5, Irak2, Arl6ip5, Gsta3, Azgp1, Mpst, Slc7a7,
Lsm14a, Glod5, Kmo, Shisa5, Thap12, Tmem14c, Cggbp1, Ndufaf8, Slc44a4, Lrig3, Dock8, Erlin1, Acat1, Mccc1, Enpep, Copb1, Rbis, Krt7, Sod1, Tgoln2, Trappc6a, Pacc1, Stt3b, Sytl2, Rock2,
Hspa8, Lyplal1, Mat2b, Bbs2, Tfam, Tmlhe, Gnpnat1, Ints13, LOC685548, Gstt3, Kdelr2, Stip1

Down-regulated or lower (363):
Aadat, Abhd14b, Abhd17c, Acaa2, Acadl, Acsl1, Acss2, Acy1, Adh1c, Ahcy, Aif1, Akr1a1, Akr7a3, Aldh3a2, Aldh6a1, Anapc5, Anp32a, Anpep, Anxa5, Apcs, Apoo, Arf4, Arhgdib, Arl8b, Asic3,
Atp5f1c, Atp5f1d, Atp5mc1, Atp5mc2, Atp6v1f, Atrnl1, Axin1, Bmal1, Bri3, Btbd1, Btg2, Bzw1, C17h6orf62-ps1, C1qa, C1qb, C1qbp, C1qc, Ca2, Calm2, Calm3, Canx, Ccdc47, Ccn2, Ccni, Cd53,
Cd74, Cdc50a, Cela1, Cfl1, Chsy1, Churc1, Cisd1, Clp1, Clta, Cnpy3, Coa5, Col4a1, Col6a3, Cope, Cops9, Copz1, Cotl1, Cox5a, Cp, Cpsf3, Creg1, Crem, Crtap, Cryab, Csad,
Cstb, Ctbp1, Ctla2a, Ctsh, Ctss, Ctsz, Cxcl12, Cxcl16, Cxxc5, Cycs, Dao, Dcn, Decr1, Degs1, Dhrs11, Dlat, Dnpep, Dpp4, Dpp7, Dpys, Dusp7, Dync1i2, Echs1, Eci3, Egf,
Egln1, Ehd1, Eif5, Ermp1, Etf1, Ethe1, Etnk1, Exosc5, Fads1, Fam20c, Fbln5, Fermt2, Fibp, Furin, Fxyd2, G0s2, Gabarap, Gadd45a, Gamt, Gatm, Gc, Gcgr, Gclc, Gclm, Glul,
Golga7, Gorasp1, Gpx3, Gramd1b, Grhpr, Guk1, H1f0, Haao, Hbs1l, Hcfc1r1, Hddc3, Herpud1, Hikeshi, HIST1H4B, Hmgn1, Hnmt, Hpn, Hsbp1, Hsd11b2, Hspa5, Hspe1, Iah1, Ibsp, Id1, Id2,
Id3, Ifrd1, Immt, Ipmk, Irf2bpl, Itgb1, Itm2c, Ivns1abp, Kansl1l, Kiaa1191, Klf9, Pnp, Lactb2, Lamtor2, Laptm4b, Ldhal1, Ldhb, Lgals3bp, Lhpp, LOC100910973, LOC103690178, LOC120101643, LOC302085, LOC690109, Lrp2,
Lrpap1, Ltbp4, Lyz2, Map4k3, Mbd3, Mdh1, Mesd, Mfn2, Mgp, Micos10, Mif, Mpc1, Mpp1, Mrfap1, Mrps14, Mrps16, Mrps7, Msmo1, Msrb1, Ndrg1, Ndufa5, Ndufb10, Ndufb11, Ndufb7, Nedd4l,
Ninj1, Nit1, Nnt, Nr2f6, Nrep, Nudt4, Osgin1, P4hb, Pabir1, Parl, Pawr, Pcbp1, Pck1, Pcolce, Pdcd6ip, Pdia3, Pecr, Pgap6, Pgk1, Pgls, Pgrmc1, Phb2, Pklr, Plac8, Plekha1,
Plekhb2, Plpp2, Pnrc1, Ppfibp1, Ppp1r1a, Ppp1r1b, Proc, Prpf39, Prph, Prr5, Psat1, Psma1, Psma4, Psma5, Psmd12, Psmd2, Psme4, Psph, Ptgr2, Pth2r, Pttg1ip, Rab11a, Rab11b, Rab17, Rab29,
Rab5if, Rack1, Raly, Rapgef5, Rbm39, Rdh16, RGD1561181, RGD1563521, Rhot1, Rin2, Rmnd5a, Rnasek, Rnf10, Rnf130, Rnf5, Rpl10, Rpl10a, Rpl12, Rpl23, Rpl29, Rpl39, Rpp14, Rps11, Rps15, Rpsa,
Rrp7a, RT1-Da, Scp2, Sdcbp, Sdf4, Sdhd, Selenop, Sephs2, Serf2, Serpinh1, Sert1, Sesn1, Skap2, Slc16a1, Slc22a2, Slc25a3, Slc25a30, Slc25a33, Slc25a4, Slc27a2, Slc38a2, Slc38a3, Slc39a8, Slc3a1, Slc45a3,
Slc7a12, Slco1a1, Smad5, Smap2, Smpd1, Snrpb, Snw1, Snx3, Snx6, Sod2, Sparc, Spon1, Spp1, Ssbp2, Ssr2, Stat3, Stmn1, Suclg1, Sypl1, Tacr1, Tagln, Tagln2, Taldo1, Tardbp, Tbc1d14,
Tceal8, Tceal9, Tff3, Tgm2, Tle5, Tmed10, Tmem176a, Tmem183a, Tmem252, Tnfrsf12a, Tpcn1, Tpm4, Trappc1, Tsc22d1, Tsc22d3, Tsc22d4, Tsen34, Tspan3, Tubb4b, Tubb5, Txnip, Tyrobp, Ube2b, Ubl3, Ubqln1,
Ugdh, Umod, Vdac3, Wbp2, Wdr36, Wls, Ywhah, Zc3h15-ps3, Zeb1, Zfp354a, Zfp36, Zfp36l1, Zfx
